Stat4 (DataSet_11_152)
Mus musculus, KnockTF

Method: differential expression after knockdown or knockout of a transcription factor or cofactor; direction is not given

Most changed genes, in the source's order (500):
Ddx51, Or6d14, Zfyve1, Ido1, Dnase2b, Fgf17, Gde1, Krt75, Cdk5r2, Gm5441, Pthlh, Or2c1, Plekhg6, 6430562O15Rik, Ccdc78, Senp2, Txnrd3, Slc30a2, Iigp1c, Or5p56, Cldn19, Chek1, Lgi2, Mmp8, Or5p55,
Aspscr1, Fuz, Or5b112, Slc6a14, Camp, Ankrd45, Stfa3, Ykt6, Cntnap5c, Saa3, Slc22a13, Adcy6, E230029C05Rik, 1700122O11Rik, Ang, Slc48a1, Or6d15, Nxf2, Rgs11, Tcf19, Lrrn2, Mc3r, Mmp13, Tas2r113, Pip4k2c,
Ca3, Lce1b, Trem3, Vps39, 1700123M08Rik, St14, Id3, Kifap3, Acvr2b, Stfa1, Slain1, Wipi2, Lrrc34, A930009A15Rik, Krt16, Mtx1, Gm5860, Retnla, Hells, Kars1, Zkscan4, A330093E20Rik, Foxj2, Nphp1, Psmb2,
Prok2, Pak6, Porcn, Cdnf, Apobr, Entpd1, Rhox4g, Chordc1, Nat10, Speer1h, Olfr64, Mapkbp1, Rgs16, Stfa2, Ulk1, Ctf1, 1700012A03Rik, Gm14391, Rhox4a, Xrcc6, Impg1, 1810065E05Rik, D930007P13Rik, Prss2, Mgat5b,
Sgtb, Hdc, Zfp13, Ifng, Nog, Gt(ROSA)26Sor, Or9i1b, Gm1965, Gtpbp1, Gm10421, Gpc6, Hp, Or55b3, Ttl, Dlg4, Fcgbpl1, Gpr150, Gpr157, Rhbdl1, Spata31e2, Tnr, Rasal3, Or2ag18, Avpr2, 4931419H13Rik,
Ifna11, Trmt11, Polh, Egr2, Ccl4, Lif, Ift81, Pcdhgc5, AW112010, Vmn2r55, 4930444P10Rik, Chrm5, Lrrc19, Laptm4b, Snx19, Tex101, Srpra, Dctn1, Ifitm6, Gbp4, Pnpla8, Prss1, Npc1l1, Cxcl1, Cfd,
Vpreb1b, Nrgn, Sval1, Pde1b, Agmat, Sln, Igfbp4, Or51q1, Cd8b1, Acbd7, 4931431B13Rik, Mx2, 1700084E18Rik, Dnajc5g, Cryba1, Dnajb12, Atg9b, Syn1, Crisp3, Elmo2, Sec22c, Hipk1, Prss42, Gbp11, Rhox3a,
Lrrc4, Or52m2, Kcnc4, Il4, Plvap, Ccl12, Rhox12, Tpra1, Prex2, Rcn1, Cpa1, Or5d37, Klrd1, Oasl2, Cst7, Hdac9, Tnfsf10, Tmem174, Tnfaip8l2, St6galnac3, Hexa, Zbtb45, Gpr75, Tnfrsf17, Vmn1r76,
Rnf8, Stfa2l1, Pacs2, Amdhd1, Serpinb11, Psmc3ip, Sh2d4a, Plaur, C920006O11Rik, Ube2ql1, Ifna1, Gbp3, Ppp1r36, Hoxa9, Klrc1, Secisbp2l, Adra1b, Art1, Sult1b1, Il1r2, 1600029I14Rik, Rars1, Pi16, Tmt1b, Fam131c,
Wnt9b, Anxa1, Sesn2, Gprasp1, Xcl1, Slc26a3, Angptl3, Dcp2, Ptx3, Cebpe, Slc17a3, Pou5f2, Igtp, Cd300c, Pkp3, Cyp51, Ch25h, Acan, Zc3h10, Ids, Hprt1, Prr3, S100z, Cxcl10, Rergl,
AU018091, Lzts1, Slc2a7, Mir17hg, Spa17, Folh1, Krtap22-2, Insc, Gm5409, Kap, Tspan12, Crispld2, Ifi47, Nkg7, Or2g1, Icam5, Sf3b1, Il12rb1, Adipoq, Slc17a9, Heatr5a, Syncrip, Prm2, Serpinb2, Gas2l2,
Ces2b, Clu, Cd200l1, Immp1l, Bpifb1, Cyfip1, Rgs13, F13a1, Tasl2, Or2h1b, Ablim3, Slc22a6, Cpsf6, Fpr-rs3, Il21, Saa2, Krt74, Hmx1, Pbsn, Tert, Or2h1, Yipf7, Sh3gl1, Fcgbp, Gsdmc3,
Sik1, Pde3a, Gm5547, Clps, Nxt2, Skint9, Slc25a20, Acy1, Pfkm, Cd5l, Clec4e, Sod3, Kdm1b, F2r, Kdm4b, Dact3, Tmem82, Sh2d1a, Trim33, Retnlg, Osm, Cxcl2, Clcf1, Pcdha12, Fbp2,
Bptf, Tmem178, Gsdmc4, 4930480E11Rik, Stat5b, A930003A15Rik, Etohd2, C330018D20Rik, Leprotl1, Cdc42bpg, Hal, Or52z14, Cnga4, Ccdc80, Try5, P2ry14, Entpd4, Or55b4, Or13a28, Oas1f, Agfg1, Mbnl1, Cd33, Krt20, Gpx3,
Caskin2, Rbp4, 6330415B21Rik, Pitpnm2, Tdp2, Or5a3, Txk, Slc35b3, Mrgprb8, Lhb, Oas1a, Ptbp2, Tceal6, Efna4, Nmu, Calcoco2, Cftr, Pcbd2, Ndc80, Pigw, S100a9, Rab40b, Or8k16, Mrs2, Pdia5,
Egln1, Mcts1, Irgm2, Dcn, Gprasp2, Pla2g10, Cyp2c68, Eln, Slc45a3, Arhgef26, 2700099C18Rik, Gzma, Mep1b, Tmem68, Ift80, Fap, Reg2, H2-Q1, Atp8b1, Ints6, Plcxd2, S100b, 9130008F23Rik, Ntmt2, Fam170b,
Zbtb16, Sema5a, Gm14015, Fabp7, Gpr34, Otog, Nup153, Trim69, Lcn9, Nanp, Taf15, S100a8, Afap1l1, Daam1, Dcdc2b, Fabp4, Esrp1, Akr1c18, Cstf3, Or9s18, Gbp2, Bet1, Slc22a17, Igfbp5, Tg,
Wfdc13, Sult2b1, Zfp280c, Adprhl1, Gpm6a, Defb40, P2ry1, Amy2a5, Necab3, Ugt2a1, Trappc2b, Vmn1r65, Gba1, D630010B17Rik, Fpr-rs6, Gm4827, Ssxb8, 4933411E08Rik, Prdx1, Rpgrip1, 6430411K18Rik, Neurog3, Or5aq7, Nbeal2, Or8g36,
Try4, Gsdma3, Or51aa5, Iqcf3, Prss3l, Ngp, Gm8817, Or5w1, Col3a1, Cpa3, Or6n1, Rab3il1, Hsd3b3, Ctrc, Cxcr6, Prss1l, Sf3b2, Sftpa1, Snhg7, Vmn1r219, Mybl1, Man2a2, Krtap26-1, Gm13807, Or52b3,
Serpinb6b, Ap2s1, Zfp825, Or5aq1b, Ier3, Mipol1, Gcg, D2hgdh, Gm6213, Klhl21, Tas2r109, Btbd2, Klhl13, Prkaca, Haus3, Gbp8, 2810001G20Rik, Or2l13, Sdc3, Dll4, Hrh4, Gmpr2, Nf1, Itih5, Fahd1
